# GOSSYPETIN

Organism: Homo sapiens
Source: PTMsigDB
Category: sites that change under a drug in P100 assays

Proteins with sites that go up (85):
- KAT7 (lysine acetyltransferase 7): T88 up
- HMGN2 (high mobility group nucleosomal binding domain 2): S29 up
- FLNA (filamin A): S1533 up
- PPP1R12A (protein phosphatase 1 regulatory subunit 12A): S995 up
- HSPB1 (heat shock protein family B (small) member 1): S15 up
- VIM (vimentin): S430 up; S420 up; S72 up
- ARGLU1 (arginine and glutamate rich 1): S266 up
- CFL1 (cofilin 1): S41 up
- MAPRE1 (microtubule associated protein RP/EB family member 1): S155 up
- RAPH1 (Ras association (RalGDS/AF-6) and pleckstrin homology domains 1): S571 up
- ANP32A (acidic nuclear phosphoprotein 32 family member A): S17 up
- TUBB4A (tubulin beta 4A class IVa): S172 up
- SPTBN1 (spectrin beta, non-erythrocytic 1): S2169 up
- RPS6KB1 (ribosomal protein S6 kinase B1): S441 up
- PFKFB2 (6-phosphofructo-2-kinase/fructose-2,6-biphosphatase 2): S466 up
- NUCLEOLIN (nucleolin multifunctional protein): S67 up
- CRACD (capping protein inhibiting regulator of actin dynamics): S556 up
- PHACTR2 (phosphatase and actin regulator 2): S560 up
- C8orf33 (chromosome 8 open reading frame 33): T19 up
- MOB1B (MOB kinase activator 1B): S38 up
- CRTC2 (CREB regulated transcription coactivator 2): S613 up
- HERC2 (HECT and RLD domain containing E3 ubiquitin protein ligase 2): S2454 up
- SRRM1 (serine and arginine repetitive matrix 1): S450 up
- RIPK1 (receptor interacting serine/threonine kinase 1): S320 up
- HERC4 (HECT and RLD domain containing E3 ubiquitin protein ligase 4): S830 up
- CRYBG1 (crystallin beta-gamma domain containing 1): S329 up
- LRRC41 (leucine rich repeat containing 41): T327 up
- NOP56 (NOP56 ribonucleoprotein): S563 up
- TTC28 (tetratricopeptide repeat domain 28): S2224 up
- SALL2 (spalt like transcription factor 2): S684 up
- TNFAIP3 (TNF alpha induced protein 3): S573 up
- NCOA3 (nuclear receptor coactivator 3): S857 up
- FRMD4A (FERM domain containing 4A): S604 up
- PHLDB1 (pleckstrin homology like domain family B member 1): S563 up
- SNRPA (small nuclear ribonucleoprotein polypeptide A): T131 up
- GPSM1 (G protein signaling modulator 1): S471 up
- MTDH (metadherin): S298 up
- DDX50 (DExD-box helicase 50): S41 up
- MAP3K11 (mitogen-activated protein kinase kinase kinase 11): S524 up
- TRAFD1 (TRAF-type zinc finger domain containing 1): S470 up
- ZC3H11A (zinc finger CCCH-type containing 11A): S290 up
- RANBP1 (RAN binding protein 1): S60 up
- EIF4B (eukaryotic translation initiation factor 4B): S359 up
- GTF2F1 (general transcription factor IIF subunit 1): T389 up
- PARP4 (poly(ADP-ribose) polymerase family member 4): S1722 up
- UGDH (UDP-glucose 6-dehydrogenase): S476 up
- SH2D3A (SH2 domain containing 3A): S145 up
- DDX46 (DEAD-box helicase 46): S804 up
- TK1 (thymidine kinase 1): S13 up
- WDR62 (WD repeat domain 62): S1123 up
- TRIO (trio Rho guanine nucleotide exchange factor): S2631 up
- MATR3 (matrin 3): T150 up
- JUN (Jun proto-oncogene, AP-1 transcription factor subunit): S63 up
- PAK2 (p21 (RAC1) activated kinase 2): S141 up
- TMSB10 (thymosin beta 10): S12 up
- TAGLN2 (transgelin 2): S163 up
- CENPC (centromere protein C): T130 up
- PLIN3 (perilipin 3): S241 up; S31 up
- MPRIP (myosin phosphatase Rho interacting protein): T542 up
- JPT2 (Jupiter microtubule associated homolog 2): S69 up
- COG3 (component of oligomeric golgi complex 3): S663 up
- CNOT12 (CCR4-NOT transcription complex subunit 12): S882 up
- P12763: S323 up
- ARHGAP35 (Rho GTPase activating protein 35): S589 up
- ARHGEF12 (Rho guanine nucleotide exchange factor 12): T736 up
- CAMKK2 (calcium/calmodulin dependent protein kinase kinase 2): S511 up
- SYNM (synemin): T598 up
- MCM6 (minichromosome maintenance complex component 6): S13 up
- BIN1 (bridging integrator 1): S331 up
- PSMD11 (proteasome 26S subunit, non-ATPase 11): S14 up
- AFF1 (ALF transcription elongation factor 1): S588 up
- P02662: S130 up
- CHAMP1 (chromosome alignment maintaining phosphoprotein 1): S311 up; S286 up
- MOB1A (MOB kinase activator 1A): S38 up
- SH3GL1 (SH3 domain containing GRB2 like 1, endophilin A2): S288 up; T298 up
- CEP170B (centrosomal protein 170B): T485 up
- AHSG (alpha 2-HS glycoprotein): S138 up
- SEPTIN7 (septin 7): T426 up
- RPS5 (ribosomal protein S5): S142 up
- NKTR (natural killer cell triggering receptor): S379 up
- GFPT1 (glutamine--fructose-6-phosphate transaminase 1): S261 up
- TRIM28 (tripartite motif containing 28): S473 up
- FGD6 (FYVE, RhoGEF and PH domain containing 6): S721 up
- PFKL (phosphofructokinase, liver type): S775 up
- CCDC8 (coiled-coil domain containing 8 subunit of 3M complex): S142 up

Proteins with sites that go down (50):
- BRIP1 (BRCA1 interacting DNA helicase 1): S206 down
- ADD1 (adducin 1): S465 down
- PJA1 (praja ring finger ubiquitin ligase 1): S70 down
- EDC4 (enhancer of mRNA decapping 4): S729 down
- SMG7 (SMG7 nonsense mediated mRNA decay factor): S781 down
- NPM1 (nucleophosmin 1): S70 down
- DPYSL5 (dihydropyrimidinase like 5): T514 down
- CDC25C (cell division cycle 25C): S216 down
- AKIRIN2 (akirin 2): S21 down
- SNIP1 (Smad nuclear interacting protein 1): S52 down
- ABCF1 (ATP binding cassette subfamily F member 1): S166 down
- CD2BP2 (CD2 cytoplasmic tail binding protein 2): S195 down
- MAP4K4 (mitogen-activated protein kinase kinase kinase kinase 4): S842 down
- SIK2 (salt inducible kinase 2): S587 down
- RBM8A (RNA binding motif protein 8A): S24 down
- MSL2 (MSL complex subunit 2): S345 down
- UBR4 (ubiquitin protein ligase E3 component n-recognin 4): S625 down
- KPNA6 (karyopherin subunit alpha 6): S6 down
- DPYSL2 (dihydropyrimidinase like 2): T509 down
- IBTK (inhibitor of Bruton tyrosine kinase): S1045 down
- DBNL (drebrin like): S275 down
- PML (PML nuclear body scaffold): S505 down
- SF3B2 (splicing factor 3b subunit 2): S307 down
- MAP2 (microtubule associated protein 2): S1534 down
- NSD3 (nuclear receptor binding SET domain protein 3): S585 down
- KDM5A (lysine demethylase 5A): S204 down
- RSL1D1 (ribosomal L1 domain containing 1): T465 down
- PDS5B (PDS5 cohesin associated factor B): S1182 down
- ITSN1 (intersectin 1): S559 down; S986 down
- SRSF11 (serine and arginine rich splicing factor 11): S449 down
- EIF2AK2 (eukaryotic translation initiation factor 2 alpha kinase 2): S83 down
- PSMA5 (proteasome 20S subunit alpha 5): T55 down
- TOP2B (DNA topoisomerase II beta): S1581 down
- BCLAF1 (BCL2 associated transcription factor 1): S648 down
- SRRM2 (serine/arginine repetitive matrix 2): S1694 down; S783 down
- CFL2 (cofilin 2): S3 down
- PRKAR1B (protein kinase cAMP-dependent type I regulatory subunit beta): S83 down
- TRPS1 (transcriptional repressor GATA binding 1): S830 down
- DAP (death associated protein): S3 down
- LMNA (lamin A/C): S22 down
- REXO4 (RNA exonuclease 4): S15 down
- ARHGEF40 (Rho guanine nucleotide exchange factor 40): S262 down
- GPHN (gephyrin): T286 down
- GSE1 (Gse1 coiled-coil protein): T433 down
- LRRC47 (leucine rich repeat containing 47): S431 down
- LRRFIP2 (LRR binding FLII interacting protein 2): S328 down
- VASP (vasodilator stimulated phosphoprotein): S239 down
- ZNF185 (zinc finger protein 185 with LIM domain): S465 down
- MAPKAPK5 (MAPK activated protein kinase 5): T368 down
- AFDN (afadin, adherens junction formation factor): T1330 down

Proteins with sites that go both ways (3):
- AHNAK (AHNAK nucleoprotein): S5332 up; T4564 up; S5841 down; S210 up; S2387 up; S2580 up; S4386 up; S4903 up; T4766 up
- ACIN1 (apoptotic chromatin condensation inducer 1): S838 up; S561 down
- HNRNPU (heterogeneous nuclear ribonucleoprotein U): S4 down; S26 up
